Genes Down-Regulated In Expression In Striatum Of P62 KO; R6/2 HD Mice Vs P62 KO Mice GSE62210
Mus musculus, Enrichr library HDSigDB Mouse 2021

Study: GSE62210
Set type: gene signatures collected for Huntington's disease research
Resource: https://www.hdinhd.org/

Genes (216):
Aadac, Abi3bp, Ace, Actn2, Acvr1c, Acvrl1, Adamts3, Adcy5, Adora2a, Adra2b, Adra2c, Agfg2, Ago4, Akap9, Ano3, Ap1s1, Arg2, Arhgap10, Arhgap33, Arpp19, Atf6, Atp2b1, B3gnt2, Cabp1, Cacna2d3,
Cacnb3, Cacng4, Camk2n1, Camk4, Camkk2, Camkv, Cckbr, Ccm2, Ccr6, Cd4, Cd72, Chrm3, Chrm4, Clspn, Cnr1, Cntnap3, Coch, Cplx2, Cpne9, Crip2, Ctxn1, Dagla, Ddit4l, Ddn, Dgat2l6,
Dhcr24, Dhrs3, Dio2, Dlgap3, Drd1, Drd2, Dusp14, Edc4, Egr2, Egr3, Elapor1, Epyc, Fa2h, Fbxl16, Fcho1, Foxo1, Gabrd, Galnt17, Garem1, Gask1b, Git1, Gp1bb, Gpd1, Gpr12, Gpr139,
Gpr26, Gpr52, Gpr6, Gpr83, Gprin3, Gpx6, Grm1, Grm4, Gsg1l, Hbegf, Hipk4, Homer1, Hpca, Hras, Hrh3, Htr1b, Htr1d, Htr2a, Idi1-ps1, Igfbp4, Igfbp6, Igsf21, Il33, Inf2, Inhba,
Inpp5j, Insig1, Insyn1, Iqgap2, Itga5, Itga9, Itpka, Itpr1, Ivns1abp, Jcad, Kcnab1, Kcnh3, Kcnh4, Kcnip2, Kcnj4, Kcnk2, Kcns2, Kctd17, Kif17, Klk6, Krt9, Krtap10-4, Ldlrad4, Lingo3, Lmo2,
Lpcat4, Lrrc10b, Lrrk2, Lynx1, Lzts3, Mapk4, Mas1, Mgat5b, Mir483, Msmo1, Myl4, Myo3b, Nefm, Neto2, Ngef, Npas2, Nptx2, Nrn1l, Obscn, Oprd1, Oprk1, Pde10a, Pde1b, Pdp1, Pdzd2,
Penk, Phex, Pitpnm2, Pitpnm3, Plk5, Plxdc1, Plxnd1, Pmepa1, Pmp22, Ppp1r16b, Ppp1r1a, Ppp1r1b, Ppp4r4, Pradc1, Prima1, Psd, Ptpn5, Ptpn7, Ramp3, Rasd2, Rasgef1b, Rasgef1c, Rasgrp2, Rasl10a, Rasl11b,
Rbp4, Rem2, Rgs11, Rgs14, Rgs4, Rgs9, Rhobtb2, Rin1, Rnf112, Rps6ka5, Rxrg, Ryr1, Scn4b, Sec14l1, Sema7a, Septin5, Sh2d5, Sh3rf2, Shank3, Slc16a6, Slc8a2, Slc9a5, Spata2l, Spef2, St8sia2,
St8sia3, Stard10, Strn, Syndig1l, Syngap1, Syt12, Tbc1d8, Tesc, Them6, Tmem121b, Tmod1, Tpm1, Traip, Trpc6, Zfyve28, Zswim6
